Rna Lsk Cxxc5 Knockdown GSE145246 1
Mus musculus, Enrichr library RNAseq Automatic GEO Signatures Mouse

Study: GSE145246
Set type: genes differentially expressed between conditions of a GEO RNA-seq study

Up-regulated or higher (250):
BC005537 Nmt2 Sdf2l1 Mat2a Gm3436 Mcub Id2 Pno1 Nop2 Fam91a1 Atg9b Uqcrh Eif4a3 Dnajc13 Parl Orc2 Kif20b Zpr1 Slc16a1 Mphosph10 Trmt6 Gm8228 Prtn3 Hsph1 Hspd1
Timm17a Eif2s1 Tfrc Adam10 Xpo4 Hsp90b1 Pgd Ftsj3 Srsf1 Hsdl1 Cks2 Bex2 Mrpl18 Eif3g mt-Nd1 Hnrnph1 Cox20 Srp54a Dnajb11 Man2a1 Klhdc4 Snrpa1 Ddx46 Pole3 Arl2bp
Taf1c Ywhah Gm18451 Nup58 Pdss1 Fen1 L2hgdh Fxyd1 U2surp Noa1 Endog Coprs Hgh1 Polr1e Mrto4 Tmem97 Rnf145 Prpf4b Tra2a Tfb2m Lrrc59 Prss34 Ebna1bp2 Aar2 Nup35
Gm8112 Gm11560 Paf1 Kcnq5 Syncrip Shq1 Dnajc25 Pgp Idh3a Htra2 Mybl2 Rpl36a-ps1 Eif4a-ps4 Sdhd Cyp4f18 Kras St6gal1 Pkn2 Dipk2a Zfp973 Crk Eif2b1 Polr1g Mthfd1 Ccdc85b
Cdk19 Cip2a Rab5if Tubb4b Wdr3 Styx-ps Ydjc Phf20l1 Crip1 Psmg3 Gm14296 Fbxo5 Ldlr Aacs Hspa5 Gm8355 Uhmk1 Gm9522 Arrdc2 Lmo2 Ccnd2 Utp23 Prpf38a Calm2 Gemin4
Bpnt2 Shoc2 Ybx1 Cdc6 Ddx39a Mrpl37 Slurp1 Mogs Gm6741 Pcyt2 Psmd1 Isyna1 Calr Atp5me Arl4d Gm20458 Rcc1 Tdg-ps Thap12 Rps15a-ps5 Rpl14-ps1 Pdp2 Ssr1 Utp15 Arpc1a
Metap2 Rbm8a Nsun5 Gmip Rps8-ps1 Rrp15 Fastkd2 Calm3 Klhl42 Rrm1 Cyp2s1 Pip4p2 Tex30 Nle1 Rpl36a-ps3 Smim11 Pycr2 Eif1ad19 Ddx56 Cnot7 Hsp90aa1 Lss Mrpl51 Rpl19-ps11 Nfatc2ip
H2af-ps2 Amd1 Psmd9 Ifi205 Bzw1 Rybp Josd1-ps Nifk Rtraf-ps Manf Nubp2 Gm8719 Bclaf1 U2af1 Nagpa Zbed6 Grwd1 Lyar Baz1a Ahsa1 Ogdhl Kpna2rt GM10800 Taf1d Gm29094
Tfdp1 Srfbp1 Gusb Arhgap35 Tsr1 Pnpla3 Nme3 Gm11687 Galnt7 BC030336 Hnrnpdl Akap8 Alyref Ptges3-ps Ddx3x 4930579G24Rik Mak16 Pdia3 Flvcr1 Ccnc Naf1 Hspa1b Rngtt Gm15459 Ppp1r2-ps4
H2ac25 Naa16 Ppp2r1b Phaf1 Ccnb1ip1 D030056L22Rik Rc3h2 Jtb Hspa8 Rpl10a-ps1 Gm13597 Nhp2 Map3k6 Twf1 Get1 Hacd3 Naa12 Gm4963 Gm5641 Nt5dc2 Bloc1s2-ps Sidt2 Trmt11 A730015C16Rik Wdr74

Down-regulated or lower (250):
Gm8181 Gm7367 Rpl23a Snap23 Mpv17l Pid1 Rpl35 Gpr146 Jup Rapgef4 Zc3h6 Etfbkmt Agbl5 Mcf2l Tpt1-ps3 Dbndd2 Slc22a17 Plscr1 Gimap8 Gm20422 Mthfd2 Dennd4a Nudt12 Gm12418 Gm29808
Acox3 Morn1 Ptgs2 Sorcs1 Cd274 Bhlhe40 Pou2af3 Banp Il1a Nfil3 Gm15501 Selenoo Adamts6 Sdc4 Rab37 Rps6-ps2 IL1F9 Aph1b Egr1 Gm13453 Prkar1b Junb Fez2 Cryzl1 Wdfy2
Gm14441 Ptpn22 Shb Rasal2 Hmox1 Plekhm3 Rnf31 Fos Clic4 Atf6 Zfp420 Bcl3 Arhgef17 Bcl2l11 Tbc1d31 Dmtf1 Rdm1 Itpr2 Tsc22d3 Tcf7l2 Cryz Cntn2 Gm11425 Igdcc4 Rnf5
Zkscan17 Adam9 Slc1a4 Skil Lzts1 Gm7290 Aldh18a1 Cd200r2 Cdkl5 Zc3h12a Tmem200b Kcnb1 Ttll13 Dnajc7 Foxd2 Sh3pxd2b Cars1 Ccr5 Cish Acad10 Trib3 Axdnd1 Nfkbiz Kat6b Snap47
Slc23a2 Pck2 Chac1 Commd7 Sla2 Ahr Slc1a2 Pim1 Pou6f1 Rnf166 Wwox Nfkb2 Fkbp15 Haus4 Lcp2 Ttc23 Sh3glb1 Zswim4 Carf Clcn5 Tep1 Nfe2l1 Gm5148 Poln Dst
Eeig1 Tcea1-ps1 Tgm2 Tssk4 Mettl27 Tmem167b Sars1 Stk40 Kctd15 Kdm7a Srr Cnot12 Ctla2a Rufy4 Itgam Six5 Fbxl12 Gm5829 Csrnp1 Tfcp2 Hmg20a Pde4dip Gm7381 Rpl3-ps1 Cdkn1a
Klf2 Yars1 Secisbp2l Ehhadh Gm15427 Eya2 Stab1 Ccdc191 Gpr55 Nxf2 Loxl2 Vgll4 Esr1 Serpina3g Catsperg2 Idua Ppp1r2-ps2 Cd300a Pnma8b Gm10155 Slc17a8 Glrp1 Cdh23 Sv2a Susd6
Krabd3 Sfmbt2 Mars1 Acacb Notch3 Foxo1 Grtp1 Coq8a Map1lc3a Sik1 Ackr1 Smim14 Thrb Gm8840 Gabra2 Cacnb2 Tnf Golga5 Smim3 Bicral Gsap Ctla2b Jakmip1 Abcc1 Rffl
Ubl7 Gm6158 Egln3 Nupr1 Vegfa Serpina3f Rnf180 Mef2b Ift25 Cxxc5 Jund Ulk3 H2-M5 Slc7a1 Fbxl20 Ddit4 Zcchc18 Lurap1 Jmjd4 Scn1b Qsox1 Tubb4a Lemd2 Rpl30-ps3 Bbs1
Dusp10 Dapk1 Rnf19b Cep72 Pygm P2ry14 Zfp467 Olfml2a Tex9 Il27ra Ulk2 Dusp5 Tsc22d1 Galnt2 Wnt9a Uevld Slc7a7 Smap2 2810047C21Rik1 Tcstv2b Ern1 Rbl2 Runx3 Ppp2r3a Xkr5
